Gene set: CIRBP
Organism: Homo sapiens
Source: Harmonizome dataset LINCS L1000 CMAP CRISPR Knockout Consensus Signatures
Set type: gene perturbation
Association: gene-gene associations by differential expression of gene A following perturbation of gene B
Measurement: gene expression by L1000 assay
cold inducible RNA binding protein.  (NCBI Entrez Gene Database, 1153)
Link: https://ncbi.nlm.nih.gov/gene/1153

Increased expression (250):
BAMBI, QPRT, HOPX, HSPA1A, PLIN2, COL5A2, MYH10, S100A10, RGS1, PHLDA1, CAMK2N1, SORL1, XIC, FXYD5, AMDHD2, SCRG1, HSPH1, CH25H, ID2, MFAP2, MAMLD1, ECM1, CEACAM1, ZNF395, RNF128,
S100P, PLAAT3, SERPINA1, ADM, EFHD1, UPP1, CHPT1, CCP110, IL32, INAVA, CRELD2, LAMC2, CIAPIN1, VAMP8, FEZ1, HSPA2, LAMB1, CXCR4, DENND1B, ADD3, ATP6V0D1, MYO1D, MALL, CDH1, MAL,
LMO3, KLK10, OPTN, ISLR, GPR171, TGIF1, ADA, NCALD, LCN2, EFNA1, COL11A1, CARHSP1, TNFRSF10B, TYMS, SAMSN1, CLDN10, AOC1, SERPINA5, ETHE1, SLC20A1, WWTR1, AK4, LCMT1, ITPKB, ITK,
SERPINE2, MAOB, GSTO1, RBM34, FNDC3B, AKR1B10, CD59, BGN, DGKA, EPCAM, DYNLT1, RAB29, HEPH, HMOX2, SLC2A3, GAPDH, WAPL, C7, IPO7, DMD, JADE3, BDH2, CDKN1A, DSP, POLR3K,
SIRT3, ITM2C, SLPI, CREM, SUGCT, NSDHL, IFI27, MDK, C3AR1, CALD1, AREG, MLLT11, MICB, ALOX5AP, MANF, ATP11B, CKS2, CALM3, CYP3A5, FGFBP1, HTRA1, FBLN5, PFKP, TPP1, HTATIP2,
HMOX1, MAF, CCNF, GAB2, JMJD6, VCAN, NPTX1, GPR65, VSIG4, CFI, DKK1, PDE4B, SAMD9, CEL, WASHC4, BAG3, IL2RG, ERAP2, RANBP9, ANO1, ISG20, GDE1, CLEC2D, HS2ST1, MPDZ,
CCND2, GLI2, CSTB, CD27, IL6ST, UBE2G1, TASOR2, C21orf91, FABP1, CDR2, KRT16, HILPDA, ABHD4, JPT1, DDIT3, MYOF, ATP6V1F, ETS1, C1S, HACD1, IGF1R, CEACAM6, FERMT1, CBFB, CXCL13,
CD53, UQCRH, MXI1, ENC1, MMP11, CIAO2B, S100A11, AGT, DIP2C, IGF2R, MTF2, MINK1, PERP, SFTPB, ZFP36L2, KIFAP3, SELPLG, GJA1, LEF1, COL4A1, FLRT2, KIF1C, MSRB2, CD99, NME4,
ARHGAP12, COL4A5, CLTB, CTTN, DTX4, ALDH7A1, LPIN1, LAMA3, TP53I3, NR2F1, PLK1, DNAJA1, C1QB, IGLL1, SPON1, MTM1, LAPTM5, HSPB8, KRT14, CX3CL1, MID1, SMCO4, HSD17B2, IL1R2, CX3CR1,
TNIK, OGA, LCP1, CRCT1, COG2, SPR, E2F3, TNFSF4, OPN3, ANK2, MTUS1, SLAMF1, FOXG1, GATA6, SERPINA3, FOLR1, TRPS1, NEDD9, ACOT13, STK24, GM2A, FRMD4B, GLRX, NPRL2, PXDN

Decreased expression (249):
CIRBP, RPS4Y1, TMEM158, CEP15, CHI3L1, TSPYL5, KDM5D, NEFH, SLC39A6, LYZ, RBM3, ID1, TGFBI, OLFM1, PRKAR2B, IGFBP5, NCAM1, CD40, TFF1, CXCL8, AGTR1, LYN, COPS7A, OLFML2A, TMSB15A,
FIS1, ARNT2, CLGN, TRMT5, EIF1AY, TBC1D9, EML3, AKR1B1, PF4, FSD1, AKR7A2, APMAP, PLAT, PRR7, SIGLEC15, GNG11, ATP2B1, FAM3C, PTN, NTS, MEST, SLCO3A1, SERPINB4, MAOA, NTRK2,
CLEC3B, ALPL, TNFAIP6, ARG2, TNC, SLC5A6, SHOX2, SEMA3C, SLC4A4, TBC1D31, QTRT1, KANK2, DDX3Y, CYP4B1, ZNF266, LGR5, G0S2, RNASEH2A, CD74, DEPTOR, PCP4, STEAP3, NES, BEX1, KRT10,
PAN2, S100A2, EXT1, ARAP3, RGS5, RPL36, PLIN1, SCGB1D2, PDGFD, MLPH, LPAR1, HAUS2, TENM1, CD36, HNRNPH1, THBS4, LMNB2, TUBA1A, NR3C1, MINDY1, LARS1, HMGN2, AZGP1, MAP2K2, POLRMT,
H2AZ2, INSM1, PER2, ARMCX5, ITGB3BP, PTBP1, FGR, RTN2, IL11, CD320, PTPA, TRIB3, ALCAM, RAD23A, HNRNPL, NPM3, HOOK2, FGL2, UQCR11, PRDX2, TIMM13, PPP2R3C, CDH6, PLD3, CPVL,
CYCS, MKNK2, LMO2, CAV1, NPY1R, HLA-DRB1, ATP5F1D, VAV3, GLCE, ABHD17A, RPS17, FADS1, SOCS2, SKIC2, KRT13, SDC2, GGH, TSPAN7, PGC, FASN, TRPM4, XK, MAB21L2, PRKCSH, GUSB,
ENPP1, PTPRN2, FCER1A, NBPF10, CAMK2B, TMX4, DUT, EMP3, ITGB3, MEN1, PPBP, PRKDC, PYROXD1, MT1M, CD1E, CACNA2D2, PRR11, DHPS, DPYD, GFOD3P, AKAP8, TLE5, HMGB1, BTBD2, ATP8B1,
BAG1, ABHD2, PTGER4, MYL1, PCMTD2, DKK2, PTGER3, NETO2, CTBP1, PYCR1, MATN2, L1CAM, PIGB, GAL, HSD11B1, MZF1, TNKS, CALML3, CRABP1, PEX10, ZMAT4, P3H2, EIF3L, FUS, TMEM259,
BTF3P11, GLB1L2, SLC7A1, LONP1, LEPR, PRKACA, HNRNPM, MAD2L1, RBFOX2, CNPY3, RERE, TBC1D9B, BSPRY, DERL1, TP53, HOXC6, SEZ6L2, FKBP4, ADIPOQ, NDUFS7, MBOAT7, ELOVL5, GBE1, MB, ZNF160,
ARHGEF10, FBL, HLA-DQA1, POLE2, DES, LGALS1, PTP4A2, PEG3, R3HDM2, SLC7A11, HNRNPUL1, JADE1, PLEK, ACSL1, EPHA4, PCDH9, THBD, EHD2, PDLIM7, GPRC5C, KRT23, OXTR, PLXDC1, NEO1
